Organism: Homo sapiens
Source: Enrichr library Gene Perturbations from GEO
Set type: genes differentially expressed after knockdown, knockout, mutation or overexpression of the named gene
Resource: http://www.ncbi.nlm.nih.gov/geo/

Up-regulated or higher (354):
SLIRP, MRPS6, WAC-AS1, RPL27, NGRN, VAPA, MALAT1, DTX3L, NBPF11, ITFG1, STUB1, MFSD1, RAP2C, TFRC, SNHG17, STRAP, VAMP3, ATP6V1F, TIPIN, HSD17B10, PSMD14, GNG5, CXCL10, AARS1, CKLF,
MIEN1, POMP, ARL6IP5, ILF2, KDELR2, VDAC2, PSMC3, CERS2, SLC39A6, TPI1, LTAP1, YWHAZ, TENT4B, PNPT1, NMI, CLEC2B, MCUB, SBDS, RASSF5, RAB1A, MRPL32, PTTG1IP, TUBB4B, YRDC, TKT,
PSMA1, ADAR, RARS1, PFDN2, HLA-DRB5, TMEM147, DNAJB11, BOLA2, MT-ND2, NDUFS5, ATP1B3, CKS2, NOP58, CCNDBP1, RPL7L1, GAPDH, SLC25A32, MTCH2, NDUFA3, CAP1, EPCAM, SNRPB, RPL26L1, ALDOA, DCK,
PGAM1, LTB, UBE2L6, RAB8A, RAB5IF, PSMD2, MX1, SLC25A6, ATP5F1B, FAM162A, SCO2, TUBA1B, TCP1, SLC9A6, MMADHC, SEC11A, PSMC1, PA2G4, KARS1, NSF, EIF5, SNHG16, HSPE1, TUBA1A, NAA50,
HIGD1A, TMEM167A, LAMP3, TMEM14C, RRM2, MCM2, GPI, TPRG1L, PSMD11, ACTB, IRF2BPL, POLR3K, YBX1, DRG1, EIF2D, EBPL, DYNLL1, CPNE3, MSN, HDAC1, CCT7, SNRNP25, TVP23B, ALG8, FAM32A,
GNA13, SRPRB, LDHB, MORF4L1, EID1, RAN, PSME2, NUSAP1, ATP6V1A, NDUFS6, TMEM230, NBPF10, TMX2, JCHAIN, DEK, DHX15, LYSMD2, DAD1, MDH1, WIPF1, MRPL21, COX8A, NDUFB9, EIF2S2, PSMB5,
IMP3, EIF4H, CYB5R3, MRPL3, DDX21, RPS6KA3, YWHAG, NBPF15, SRGN, TUBB, TUFT1, CDC37, UBC, LY86, IL10RA, PSMD4, ISG15, RGS1, EIF4A1, ZMPSTE24, PSMB3, TMX1, BIRC5, IFIT1, MKNK2,
RIOK1, SEH1L, DUSP5, GTF2H2, PCLAF, RRP1B, TAP1, FAM120A, PSMD8, ZNG1F, CYC1, SF3B5, IFI16, MTCH1, S100A4, CDIPT, C6orf62, KGD4, TUBA1C, SRM, BCAS2, PABIR2, DDX3Y, DDX1, HSPA8,
PSMA7, ANP32A, CNOT11, PIM2, FYTTD1, ALDH18A1, DEGS1, ANXA5, NBPF14, SERF2, DDB1, GTF3C6, SHCBP1, PAK1IP1, CDK2AP1, IFI6, VAMP7, PRMT1, MTPN, NSA2, GALNT1, CLTC, SAT1, SGK1, ADIPOR1,
BIRC3, SUZ12, UQCC2, PSMB8, PSMC5, TRIP4, DYNLT3, UQCR10, USP14, UQCRFS1, CLIC1, WDR3, RPL8, PRDX1, MICOS13, PPA1, NPTN, LGALS1, POLR2K, MRPL36, EIF3I, GNL3, CAPZA2, SLC35F2, IFI30,
PSMA4, CHSY1, ODC1, POLR2E, CHI3L1, FTH1P5, GOT2, MAGOH, GLA, NUP35, HNRNPR, RPL22L1, TERF2IP, PLA2G4A, POP5, TAGLN2, RTN3, CTPS1, NPM1, GET1, ANAPC5, VDAC3, ATP5MJ, AHSA1, PFKM,
EMB, UBA52, DNAJA1, STRA13, NELFCD, SMNDC1, LASP1, PPT1, COXFA4, PUS7, HSP90AA1, RBM34, SMS, TUBA4A, NDUFV2, ZNG1A, PGK1, SETP4, MMGT1, MBNL1, MORF4, XPO1, XK, HACD3, ANP32E,
COX7A2, PARK7, PRKAR1A, MRFAP1, PSMD1, CD47, CCT3, MT-CO1, RPS5, LAPTM4A, SYNGR2, ZWILCH, ARF4, HLA-DRA, SERINC1, PLP2, SCP2, CCR1, LRRC47, ACTG1, XRCC5, ENO1, SSRP1, PTDSS1, TOP1,
LOC728825, PLEKHB2, STAT1, EIF3D, SAMD9L, LDHA, PHB2, GAGE5, CORO1C, DDX3X, CORO1A, TLNRD1, PUDP, AMMECR1, BST2, DDX39A, LCLAT1, HSP90AB1, HNRNPAB, CCT2, GPHRB, LAPTM5, NACA4P, MIR21, TM9SF3,
CISD1, RNF11, RNF149, LYPLA1

Down-regulated or lower (246):
ABCB10, ABCB7, ABHD3, ACAT1, ACAT2, ACLY, ACP6, AIDA, AKR1A1, ANP32B, AP3S1, APOBEC3B, ARHGAP17, ASNS, ASS1, ATF4, ATOX1, ATP1A1, ATP5MK, ATP5PF, ATP6V1G1, BCHE, BLNK, BZW2, C6orf120,
CANX, CCNG1, CCNH, CD38, CD63, CDCA7L, CEBPB, CHCHD2, COX6A1, COX6B1, COX7A2L, CSE1L, CSTB, CTH, CYAT1, DARS1, DAZAP1, DBI, DCAF6, DDIT4, DENND6A, DNAJC15, DNAJC19, DPM1, DUSP22,
DUT, EDEM1, EDEM3, EEF1A1P9, EEF1B2, EIF2S3, EIF3A, EIF3E, EIF3H, EIF3L, EPRS1, ERN1, ERP29, FDFT1, FDPS, FH, FKBP11, FKBP2, FN1, FOXO3, FRMD3, G0S2, GAGE3, GARS1, GCSHP5,
GLO1, GPX1, H2BC12, H3P6, H4C3, HAX1, HERPUD1, HIGD2A, HINT1, HMGB2, HMGN1, HMGN2, HNRNPA0, HNRNPA1, HNRNPA1P10, HSP90B1, HSPA13, IARS1, IDI1, IER3IP1, IGLL3P, INHBE, INSIG1, ITGB7, KCTD12,
KIAA1191, KISS1R, KRT18, LAMTOR5, LBR, LGMN, LINC00623, LINC00869, LMNB1, LSM7, LTF, MAD2L1, MAN2A1, MANF, MARS1, METTL23, MGAT2, MIB1, MIR1244-3, MRPL18, MRPL9, MSMO1, MT-ND3, MTHFD2, MYDGF,
MZB1, NACA, NAP1L1, NDRG1, NDUFA1, NDUFA13, NDUFAB1, NDUFB3, NEAT1, NFE2L1, NHP2, NLRP11, NME1, NME1-NME2, NOA1, NORAD, NPC2, NUCKS1, OIP5-AS1, OSBPL9, OSTC, PABPC1, PABPC3, PABPC4, PCK2,
PCYOX1L, PDCD4, PDIA5, PDIA6, PEBP1, PIH1D1, PLAC8, PMPCB, PNRC2, POU2AF1, PPIB, PRELID1, PRSS2, PSAT1, PSMA6, PSMG2, PTMA, PTP4A2, PVALB, RAB9A, RCN2, RND3, RPA3, RPL11, RPL12,
RPL13A, RPL22, RPL23A, RPL24, RPL26, RPL29, RPL3, RPL35A, RPL36A, RPL36AL, RPL41, RPLP0, RPS18, RPS20, RPS23, RPS26, RPS29, RSL24D1, SDHA, SDHAP1, SEC11C, SEC61G, SELENOP, SFN, SFT2D1,
SHMT2, SKIC3, SLC38A2, SLC7A11, SMAP1, SMYD3, SNHG6, SNRPA1, SNRPD2, SNRPG, SPCS1, SSB, SSR1, SSR2, STOM, SUB1, TAF1D, TALDO1, TBCA, TENT5C, THAP12, TIFA, TIMM8B, TMA7, TMEM258,
TNFAIP8, TNFRSF17, TOMM20, TPT1, TRIP13, TRMT5, TSEN15, TUBB2B, TXNDC5, TXNIP, UAP1, UBB, UBQLN1, UGP2, UQCRQ, WDR82, XBP1, XPOT, ZCRB1, ZNF680, ZRANB2

Gene list: KDM3A KD human GSE55667 sample 2878
Study: GSE55667
